Organism: Homo sapiens
Source: Enrichr library LINCS L1000 Chem Pert
Set type: genes differentially expressed after treatment with a drug or compound
Resource: https://clue.io/

Up-regulated or higher (109):
EPOR, FOXG1, PPARG, TADA3, NKAPD1, ZFAND5, KNL1, ACAA2, ITSN2, BIRC2, BICD2, DTNA, PNMA2, IL27RA, MEAK7, JPT2, CYP51A1, ARHGAP19, IFI44L, HLA-DRA, PRNP, ITGAV, TANK, KIF5C, GRM1,
SLC5A6, FBXO9, APBA1, BTD, HEMK1, ERG, CALU, ABCA4, HTR5A, HEBP1, LOC100170939, CTDP1, LAP3, ABCF2, GABPB1, GRN, FLJ42627, METTL4, PTPN13, IFT122, GTF2H3, FKSG49, PLCE1, CLDN15, RNF34,
IL13RA1, RHOV, IQCH, TLCD3A, ARHGAP22, ARIH1, PRPF18, SLC14A2, DPP4, NPHS1, LRRC14, TCP11L1, OAT, GHR, ESR1, IL17RC, PEA15, UGT8, PAX4, C1orf35, ID4, HLF, CNOT3, USP15, SH3BP5,
ZZEF1, IGLV6-57, CNOT8, CEP76, BMP10, NTRK2, INVS, KCNJ3, MAGOHB, HLTF, ATG12, NOX4, OGT, KCND3, FAIM, ERAL1, ADH5, DDX31, CLEC11A, DBH, HAVCR1, PPID, AASS, GTF2H2B, CPD,
CYLD, APOE, LARP1, ZZZ3, DMWD, RPAP1, PTK2B, ERGIC3, PPAN

Down-regulated or lower (55):
- AAAS (aladin WD repeat nucleoporin)
- ABCG1 (ATP binding cassette subfamily G member 1)
- ACKR4 (atypical chemokine receptor 4)
- ACTB (actin beta)
- AGPAT5 (1-acylglycerol-3-phosphate O-acyltransferase 5)
- AIF1 (allograft inflammatory factor 1)
- ARHGAP25 (Rho GTPase activating protein 25)
- ARTN (artemin)
- ASMT (acetylserotonin O-methyltransferase)
- ATP9B (ATPase phospholipid transporting 9B)
- BABAM2 (BRISC and BRCA1 A complex member 2)
- BAD (BCL2 associated agonist of cell death)
- BAIAP3 (BAI1 associated protein 3)
- BCL11A (BCL11 transcription factor A)
- BLNK (B cell linker)
- BMP3 (bone morphogenetic protein 3)
- BTN3A1 (butyrophilin subfamily 3 member A1)
- CCNC (cyclin C)
- CD84 (CD84 molecule)
- CD8B (CD8 subunit beta)
- CDC5L (cell division cycle 5 like)
- CHML (CHM like Rab escort protein)
- CPSF7 (cleavage and polyadenylation specific factor 7)
- CUL5 (cullin 5)
- CYP1A1 (cytochrome P450 family 1 subfamily A member 1)
- DDR1 (discoidin domain receptor tyrosine kinase 1)
- DHRS12 (dehydrogenase/reductase 12)
- DNAJC2 (DnaJ heat shock protein family (Hsp40) member C2)
- DOK4 (docking protein 4)
- EGFR (epidermal growth factor receptor)
- EIF5 (eukaryotic translation initiation factor 5)
- ERG (ETS transcription factor ERG)
- FMR1 (fragile X messenger ribonucleoprotein 1)
- FUT6 (fucosyltransferase 6)
- GATA2 (GATA binding protein 2)
- GH1 (growth hormone 1)
- GPATCH8 (G-patch domain containing 8)
- GRWD1 (glutamate rich WD repeat containing 1)
- HEXIM1 (HEXIM P-TEFb complex subunit 1)
- HLA-F-AS1 (HLA-F antisense RNA 1)
- HSD17B2 (hydroxysteroid 17-beta dehydrogenase 2)
- ILK (integrin linked kinase)
- IRF5 (interferon regulatory factor 5)
- LHFPL6 (LHFPL tetraspan subfamily member 6)
- OXCT1 (3-oxoacid CoA-transferase 1)
- PLXND1 (plexin D1)
- PPP2R5D (protein phosphatase 2 regulatory subunit B'delta)
- PTPN12 (protein tyrosine phosphatase non-receptor type 12)
- TACC2 (transforming acidic coiled-coil containing protein 2)
- TARBP1 (tRNA guanosine 2 -O-methyltransferase TARBP1)
- TJP1 (tight junction protein 1)
- TMEM109 (transmembrane protein 109)
- ZNF821 (zinc finger protein 821)
- ZNF83 (zinc finger protein 83)
- ZNF862 (zinc finger protein 862)

Gene list: CPC009 HEPG2 6H-BRD-K14027855-10.0
